Search Diagnostic Marker Liver GSE159220 1
Homo sapiens, Enrichr library RNAseq Automatic GEO Signatures Human

Study: GSE159220
Set type: genes differentially expressed between conditions of a GEO RNA-seq study

Up-regulated or higher (249):
FADS2, MAGED1, PEA15, DUXAP9, COL4A5, H2AC18, BUB1, FAM27D1, NKX3-2, COL6A4P1, UBE2S, CDC25C, ABCC4, PLCB1, RP1-34B20.21, CDKN2C, OSBPL3, H2AC14, KPNA2, TCF19, RNASEH2A, E2F1, LAGE3, SLC35B3, CYB561,
DIAPH3, PCDHA7, CDCA8, LRRC59, BAK1, BCL9, C21orf58, TICRR, SCPEP1, RRM2, ECE2, DERL3, TEDC2, LAPTM4B, COX6B1, PTTG1, TUBB, MCM3, CLSPN, ACBD3, H2AX, PTPDC1, FADS1, BICDL1, NT5DC2,
TUBA1B, G6PD, MESP2, AURKB, AMOT, CDKN2B, POLD1, XK, SLC26A6, KIF4A, ARHGAP11A, GBA1, BIRC5, BUB1B, PRMT6, FEN1, H3C15, RTL8A, MAGED2, TUB, TOP2A, TUBG1, LRRC37A6P, H3C2, RRAGD,
ACLY, NPTX2, TK1, H2AC17, URB2, ASF1B, KIFC1, ARFGEF3, VSIG8, CCNA2, H1-4, SF3B4, H3C10, B3GNT5, TACC3, H4C1, TROAP, PBK, EHMT2, PCDHA6, MAGED4, DTNBP1, ZIC2, ATP1B3, SIX1,
TEAD2, FGF12, H2AC4, MYO19, JPT1, HASPIN, CT45A10, STMN1, TUBB4B, GPD1L, SLC38A12, TUBA1C, PARP1, MCRIP2P1, RAD54L, CDC6, PRAME, CDT1, AL589743.1, MTHFD1L, RACGAP1, MCM2, TUBG2, H2BC17, H4C5,
SLC25A39, BCL2L12, TMEM147, RASSF3, MKI67, APLN, TRAIP, ZWINT, GLA, ZNF367, CDCA5, SNRPB, GUCY1B2, GBA1LP, FGD1, EIF3FP1, RUSC1, PRC1, ACACA, H2AC19, DNMT1, CDKN2A, H4C4, HJURP, TDRKH,
MSTO1, SALL2, PCDHA8, FANCA, FOXM1, CDC25A, TRIM37, CHAF1A, PKN3, H1-5, NCAPH, CDC20, H2AC11, RUNX1, CDC45, H4C14, LYPD6, SCAMP3, TP53I3, PYGO2, KIF11, MID1IP1, CHRFAM7A, KIF18B, PAFAH1B3,
DUSP15, BARD1, FOXK2, UBE2C, NRCAM, HOXA10, MAGED4B, CENPF, PCDHA2, LPCAT1, ODC1, GDAP1, H3C14, H2AC13, CCNB1, HK2, ZIC5, RAB23, NALF2, KIF2C, PRTFDC1, MCM5, HROB, INCENP, NSD2,
HERC2P4, AGGF1P10, TMEFF1, MDK, DLGAP5, ACBD6, DHRS13, PYCR1, KIF20A, PFN2, PLK1, ANO10, MYBL2, MAGEE1, PPIL1, FANCE, B3GALNT1, CIT, IQGAP3, HS6ST3, FBF1, CDK16, ESPL1, H4C2, SPAG5,
LAMC1, LMNB1, GABRQ, GSDME, DEPDC1B, WDR62, ANLN, SHCBP1, HMGN4, SAE1, FANCG, ZNF671, ILF2, CDCA2, RECQL4, NUP62, PAQR4, TPX2, CLCNKA, ZNF496, MYEF2, CEP55, PPFIA3, CBX1

Down-regulated or lower (250):
AADAC, ABCA10, ABCA6, ABCA8, ABCA9, ABCB1, ABCG2, ABHD2, AC010980.2, ADGRG6, ADH1C, ADHFE1, ADORA2BP1, AFM, AGTR1, AKR7A3, AKR7L, ALDH1B1, AOX1, AP000445.1, AP000563.2, APOC4, APOF, AQP3, AQP9,
ARID3C, ASPDH, ASPG, ATXN7L1, BCHE, BCO2, BMP10, BMPER, C3orf85, C6, CA5A, CASR, CCL15-CCL14, CCL16, CDHR2, CDHR5, CEACAM1, CGNL1, CIDEB, CLEC1B, CLEC4G, CLEC4M, CLIC4P1, CNGA1, COLEC10,
CPED1, CPN1, CRHBP, CRY2, CRYL1, CTNNA3, CXCL2, CYCSP38, CYFIP2, CYP1A2, CYP26A1, CYP27A1, CYP2A6, CYP2A7, CYP2B6, CYP2C8, CYP2E1, CYP2J2, CYP39A1, CYP3A4, CYP4A11, CYP4A22, CYP4F2, CYP8B1, DAB1,
DIO1, DLGAP2, DNAJB3P, DNASE1L3, DPPA2P4, DSG1, DYNLT5, ENO3, EPHX2, ESR1, FAT4, FAXDC2, FBP1, FCN2, FCN3, FKBP4P1, FLVCR2, FMO4, FNDC9, FOLH1B, FOXO1, GABARAPL1, GANC, GCGR, GCKR,
GDA, GLS2, GLYAT, GLYATL1, GNA14, GNE, GPAT3, GPD1, GPT2, GRIN2B, GSDMB, GULOP, GYS2, HAMP, HEPACAM, HEPN1, HGF, HGFAC, HOGA1, HPD, HS3ST3B1, HSD17B2, IDO2, IGFBP3, INS-IGF2,
INSIG1, IYD, KBTBD11-OT1, KCNJ8, KCNK5, KMO, KRT19P4, LCAT, LEPR, LGALS4, LIFR, LURAP1L, MARCO, MAT1A, MFSD2A, MOGAT2, MRPS36P4, MT1E, MT1F, MT1G, MT1JP, MT1X, MUC3A, NAT2, NAT8,
NDST3, NPC1L1, NR1I3, NT5E, NTF3, NTN4, OIT3, OSGIN1, OTC, PAPSS2, PBLD, PCK1, PDK4, PEMT, PIGR, PLGLA, PLIN1, PLPP3, PON1, PRAP1, PRKAG2, PROC, PTH1R, PTPRB, RCL1,
RDH16, RELN, RGPD3, RLIMP1, RNF125, RNF152, RORA, RP1-209B9.2, RP11-212J19.1, RP11-231C14.6, RP11-288C17.1, RP11-430H12.2, RP11-44K6.5, RP11-505K9.4, RP11-545J16.1, RP3-342P20.2, RP3-431P23.2, SATB1, SDS, SLC10A1, SLC17A1, SLC1A2, SLC22A7, SLC23A2, SLC25A15,
SLC25A18, SLC25A47, SLC28A1, SLC38A2, SLC39A5, SLC51A, SLC6A12, SLCO1B3, SLCO1B7, SLCO2B1, SLFNL1, SMUG1P1, SNAI2, SORBS2, SPP2, SPX, SRD5A2, SSR1P1, ST3GAL1, STAB2, STBD1, STEAP4, SULT1E1, SYT9, TAT,
TBX15, TENM1, TENM2, TMEM82, TMOD1, TMPRSS2, TMT1B, TPPP2, TRPM8, TSHZ2, TSLP, TTC36, TUBE1, UGT1A1, UGT1A3, UGT1A4, UGT1A9, UROC1, VIPR1, VNN1, VXN, WDR72, XPNPEP2, ZBED1P1, ZG16
